CPC008 HEPG2 6H-ncgc00182392-01-10.0
Homo sapiens, Enrichr library LINCS L1000 Chem Pert

Set type: genes differentially expressed after treatment with a drug or compound
Resource: https://clue.io/

Up-regulated or higher (44):
SMC1A, KCNMA1, CAP2, PTK2B, CD84, POLD4, BICD2, IGF2BP2, ERGIC3, ABCA1, ACAA2, CEP97, CD81, BTF3P11, HLTF, CEP85, EP300, BCR, CASKIN2, ANKRD12, CTRB2, BNC2, CLN3, CCNF, CCL25,
ABI2, CLDN7, CBLL1, ZNF329, DTL, APBB2, HEBP1, HCN2, BDH2, SYNGR3, ALDOB, SLC5A6, KAZN, AP1M2, BACE1, ARHGAP25, CASP6, HLF, HEMK1

Down-regulated or lower (27):
ANK1, ANKRD2, APRT, ARFRP1, ATP6V0E1, B4GALT7, BBS7, BIN3, CCHCR1, CD7, CEND1, CHEK1, CRYBB1, CXCR5, DDR2, EHD1, FGF14, GJD2, GRM5, IGFBP1, IGFBP2, IL13RA1, PDIA6, PIN1, RTN3,
SGF29, TRPM3
